Silenced gene: ZNF311
Species: Homo sapiens
Database: CM4AI KOLF21J CRISPRi Gene Perturbation Atlas, Harmonizome

Up-regulated genes (227):
GOLGA6B, SERTM1, RIMBP2, IGIP, RTN4RL1, COXFA4L3, CELA2A, PON3, GSC2, SPRYD7, BLNK, TRAF3IP3, EOLA2, UGT1A8, H2AP, PSORS1C1, CYBB, CAPNS2, HCRTR1, DIPK1C, KCNE1, SCNN1G, POF1B, SLC38A3, UBE2G2,
RAPSN, ZNF831, NPIPB9, TNFSF10, BEAN1, DNASE2, UTS2, CCL25, ATP6V1G2, KLRF2, BOLL, CACNG1, CFAP299, FAM153A, SLC39A5, PPARGC1B, LRRC56, MTCP1, FCAR, MESP1, CXCL1, WNT8B, TMEM88, TENT5D, SACK1B,
RB1, PRSS36, DNAJC16, SERPINB2, PHF23, C16orf78, ARHGAP45, CERKL, PMPCA, POLR1E, RTP3, EFNA5, PDK4, IHO1, MRPL24, TNFRSF13B, OOSP1, ZAN, CDHR5, ATP13A4, DUSP29, OSTN, TEX15, LOXL4, HDAC7,
PPME1, ILDR2, TRIM15, GHRH, TM4SF19, CIAO3, IGFL4, CIMAP1C, CD5, ZNF534, H4C15, NRIP2, BRCA2, GNGT2, UROC1, USH1G, C1orf232, IL5RA, PRRT4, TEKT2, IRGM, HAO2, DCLRE1A, RIC1, CA5A,
LDLRAD2, AGTR1, CSNK2A2IP, MPP4, NMT1, CYTH4, MTHFD1L, GLYATL3, SPDYE11, ZNF132, RTL9, TRIM73, TBPL2, PPDPFL, SMPD3, FRMD1, PLSCR5, DRD5, DNAJC22, FAM131C, UTS2B, NOTUM, MUC20, CLEC6A, ATG4A,
APLN, IFNE, DERL2, ERVFRD-1, CRTAM, RNF227, CD69, FER, FSBP, NPIPB8, CBX8, CNTF, CAPN14, PLPP4, SPON2, TGM4, ERFL, NSG2, ANXA8, MEX3A, AVPR1A, GPR78, TBX1, ARHGAP15, TERB1,
EDA, OVOL3, HIKESHI, SLC6A18, TRPM8, ANAPC5, RNF115, MAGEB3, FLI1, EXOC4, DEPP1, PVALEF, RFPL3, UPK3BL2, CGB7, OTP, DYTN, TUBGCP4, ANKIB1, SYT15, CMPK2, C6orf15, TRPV1, LAMB4, OTOF,
IL12A, ARHGEF15, RSPH6A, SERPINA10, MT3, KCNK3, MS4A15, ACE2, PTX3, SMOC1, IL19, TCEA3, ULK3, HDHD3, GPR61, ZNF442, ASB17, CELF3, CASD1, EPB42, PRKG1, NDUFB5, PGM5, IRAG2, RAB44,
EML3, CST5, C17orf113, DSG1, ALOX5, PODN, KLF1, UGT2A1, PLCH2, CFAP100, SCN10A, RSPO1, ANKRD2, TMEM266, SLC26A4, GH1, UGGT2, DGAT2L6, FBXO5, THSD7B, NEU4, NRGN, TSKS, OR52H1, PEX3,
MYO3B, CGB2
